# CRCGN015_MCF10A.WT.HP_24H:L22

Organism: Homo sapiens
Source: Harmonizome dataset Carcinogenome Chemical Perturbation Carcinogenicity Signatures
Set type: small molecule perturbation
Association: gene-small molecule perturbation associations by differential expression of gene following small molecule perturbation
Measurement: gene expression by L1000 assay

carbon-tetrachloride 98.3 um perturbation at 24 h in MCF10A.WT.HP (Carcinogenome)

Increased expression (11):
ADGRE5, CNRIP1, PPP1R13B, NOSIP, CEP57, EPHB2, GET1, FOSB, HBA1, ZFYVE21, ACAA1

Decreased expression (15):
DNAJA3, BASP1, CHIC2, DHRS7, DYNLT3, ARID4B, G3BP1, SCYL3, MX2, STEAP4, MTCL1, SLC2A9, NUP85, PCDHB3, TASOR2
